Gene set: CPC015 A375 6H-flavokawain b-10.0
Species: Homo sapiens
Database: Enrichr library LINCS L1000 Chem Pert
Set type: genes differentially expressed after treatment with a drug or compound
Resource: https://clue.io/

Up-regulated or higher (79):
- ABR (ABR activator of RhoGEF and GTPase)
- ADCK2 (aarF domain containing kinase 2)
- AGL (amylo-alpha-1,6-glucosidase and 4-alpha-glucanotransferase)
- AGRN (agrin)
- ALDH18A1 (aldehyde dehydrogenase 18 family member A1)
- ALDOB (aldolase, fructose-bisphosphate B)
- ALG8 (ALG8 alpha-1,3-glucosyltransferase)
- AMT (aminomethyltransferase)
- AMZ2 (archaelysin family metallopeptidase 2)
- APBB2 (amyloid beta precursor protein binding family B member 2)
- APOE (apolipoprotein E)
- APOOL (apolipoprotein O like)
- ASRGL1 (asparaginase and isoaspartyl peptidase 1)
- BSPRY (B-box and SPRY domain containing)
- BTNL2 (butyrophilin like 2)
- CAT (catalase)
- CCDC22 (CCC complex scaffolding subunit CCDC22)
- CCDC25 (coiled-coil domain containing 25)
- CDHR1 (cadherin related family member 1)
- CYP2W1 (cytochrome P450 family 2 subfamily W member 1)
- DDX4 (DEAD-box helicase 4)
- DECR2 (2,4-dienoyl-CoA reductase 2)
- DICER1 (dicer 1, ribonuclease III)
- DNMT1 (DNA methyltransferase 1)
- EHMT1 (euchromatic histone lysine methyltransferase 1)
- ELAVL1 (ELAV like RNA binding protein 1)
- EMILIN1 (elastin microfibril interfacer 1)
- EPOR (erythropoietin receptor)
- EPS8 (EGFR pathway substrate 8, signaling adaptor)
- ERG28 (ergosterol biosynthesis 28 homolog)
- FBXO9 (F-box protein 9)
- FN1 (fibronectin 1)
- FTSJ1 (FtsJ RNA 2'-O-methyltransferase 1)
- GAPDH (glyceraldehyde-3-phosphate dehydrogenase)
- GBE1 (1,4-alpha-glucan branching enzyme 1)
- HSP90B1 (heat shock protein 90 beta family member 1)
- HSPH1 (heat shock protein family H (Hsp110) member 1)
- IFI44L (interferon induced protein 44 like)
- IGFBP1 (insulin like growth factor binding protein 1)
- IGHM (immunoglobulin heavy constant mu)
- IGLV6-57 (immunoglobulin lambda variable 6-57)
- IL27RA (interleukin 27 receptor subunit alpha)
- IL6ST (interleukin 6 cytokine family signal transducer)
- INVS (inversin)
- ITGB3 (integrin subunit beta 3)
- KIF5C (kinesin family member 5C)
- LINC00115 (long independently transcribed non-coding RNA 115)
- LMX1B (LIM homeobox transcription factor 1 beta)
- MELK (maternal embryonic leucine zipper kinase)
- NCKAP1 (NCK associated protein 1)
- NOLC1 (nucleolar and coiled-body phosphoprotein 1)
- NPBWR2 (neuropeptides B and W receptor 2)
- NPEPL1 (aminopeptidase like 1)
- NR0B1 (nuclear receptor subfamily 0 group B member 1)
- NR2F6 (nuclear receptor subfamily 2 group F member 6)
- NREP (neuronal regeneration related protein)
- NSUN6 (NOP2/Sun RNA methyltransferase 6)
- PHGDH (phosphoglycerate dehydrogenase)
- PKLR (pyruvate kinase L/R)
- PMM2 (phosphomannomutase 2)
- PMPCA (peptidase, mitochondrial processing subunit alpha)
- PMVK (phosphomevalonate kinase)
- PNLIPRP2 (pancreatic lipase related protein 2 (gene/pseudogene))
- POLD4 (DNA polymerase delta 4, accessory subunit)
- PPFIBP2 (PPFIB scaffold protein 2)
- PRDX2 (peroxiredoxin 2)
- PTK2B (protein tyrosine kinase 2 beta)
- RAP2A (RAP2A, member of RAS oncogene family)
- RARB (retinoic acid receptor beta)
- REEP4 (receptor accessory protein 4)
- RITA1 (RBPJ interacting and tubulin associated 1)
- RNF34 (ring finger protein 34)
- ST3GAL6 (ST3 beta-galactoside alpha-2,3-sialyltransferase 6)
- SYNGR3 (synaptogyrin 3)
- TAFAZZIN (tafazzin, phospholipid-lysophospholipid transacylase)
- TJAP1 (tight junction associated protein 1)
- TOX4 (TOX high mobility group box family member 4)
- UBE2L6 (ubiquitin conjugating enzyme E2 L6)
- ZNF586 (zinc finger protein 586)

Down-regulated or lower (68):
- AICDA (activation induced cytidine deaminase)
- AKT1 (AKT serine/threonine kinase 1)
- ALDH4A1 (aldehyde dehydrogenase 4 family member A1)
- ALDH9A1 (aldehyde dehydrogenase 9 family member A1)
- ALDOA (aldolase, fructose-bisphosphate A)
- AMDHD2 (amidohydrolase domain containing 2)
- ANK2 (ankyrin 2)
- ANKRA2 (ankyrin repeat family A member 2)
- ANKRD10 (ankyrin repeat domain 10)
- APPBP2 (amyloid beta precursor protein binding protein 2)
- ARFGEF1 (ARF guanine nucleotide exchange factor 1)
- ASMT (acetylserotonin O-methyltransferase)
- ATP2B1 (ATPase plasma membrane Ca2+ transporting 1)
- BBX (BBX high mobility group box domain containing)
- BCL7A (BAF chromatin remodeling complex subunit BCL7A)
- CACNB1 (calcium voltage-gated channel auxiliary subunit beta 1)
- CARMIL1 (capping protein regulator and myosin 1 linker 1)
- CASP6 (caspase 6)
- CCNC (cyclin C)
- CD55 (CD55 molecule (Cromer blood group))
- CDC42BPA (CDC42 binding protein kinase alpha)
- CDH2 (cadherin 2)
- CDKN2D (cyclin dependent kinase inhibitor 2D)
- CEACAM5 (CEA cell adhesion molecule 5)
- CHML (CHM like Rab escort protein)
- CHN2 (chimerin 2)
- CHRNG (cholinergic receptor nicotinic gamma subunit)
- CLCA2 (chloride channel accessory 2)
- COPZ2 (coat protein complex I subunit zeta 2)
- CPNE3 (copine 3)
- CRB1 (crumbs cell polarity complex component 1)
- DAG1 (dystroglycan 1)
- DLEC1 (DLEC1 cilia and flagella associated protein)
- EBP (EBP cholestenol delta-isomerase)
- EFCAB11 (EF-hand calcium binding domain 11)
- EGFR (epidermal growth factor receptor)
- EIF1AX (eukaryotic translation initiation factor 1A X-linked)
- EPAS1 (endothelial PAS domain protein 1)
- FOXG1 (forkhead box G1)
- FPGS (folylpolyglutamate synthase)
- GOLGA2 (golgin A2)
- H2BC8 (H2B clustered histone 8)
- HLA-DMA (major histocompatibility complex, class II, DM alpha)
- LINC01565 (long independently transcribed non-coding RNA 1565)
- LSM14A (LSM14A mRNA processing body assembly factor)
- MAMLD1 (mastermind like domain containing 1)
- MARS1 (methionyl-tRNA synthetase 1)
- MFSD1 (major facilitator superfamily domain containing 1)
- NMT1 (N-myristoyltransferase 1)
- NPRL2 (NPR2 like, GATOR1 complex subunit)
- NRSN2 (neurensin 2)
- NRTN (neurturin)
- PPP2R5D (protein phosphatase 2 regulatory subunit B'delta)
- PTPN1 (protein tyrosine phosphatase non-receptor type 1)
- SGF29 (SAGA complex associated factor 29)
- TALDO1 (transaldolase 1)
- TANC2 (tetratricopeptide repeat, ankyrin repeat and coiled-coil containing 2)
- VIPAS39 (VPS33B interacting protein, apical-basolateral polarity regulator, spe-39 homolog)
- ZNF783 (zinc finger protein 783)
- ZNF787 (zinc finger protein 787)
- ZNF79 (zinc finger protein 79)
- ZNF821 (zinc finger protein 821)
- ZNF862 (zinc finger protein 862)
- ZNHIT2 (zinc finger HIT-type containing 2)
- ZNHIT3 (zinc finger HIT-type containing 3)
- ZNHIT6 (zinc finger HIT-type containing 6)
- ZXDB (zinc finger X-linked duplicated B)
- ZXDC (ZXD family zinc finger C)
